Gene list: rosiglitazone DB00412 human GSE5679 sample 2809
Species: Homo sapiens
Database: Enrichr library Drug Perturbations from GEO
Study: GSE5679
Set type: genes differentially expressed after treatment with a drug or compound
Resource: http://www.ncbi.nlm.nih.gov/geo/

Up-regulated or higher (265):
ABCG2, ABRACL, ACAT2, ACP5, ACSL1, AIF1, AKR1B1, ALAS1, ALDH1A2, ALDOA, ANPEP, ANXA1, ANXA11, ANXA5, APLP2, APOC1, APOE, AQP9, ARL6IP1, ARRDC4, ASAH1, ATF3, ATP1B1, ATP6V0B, ATP6V0D1,
B2M, BCAP31, BLVRB, BZW1, C16orf54, C1orf162, C1QB, C1QC, C5AR1, CA2, CAPG, CCL13, CCL2, CCL23, CCL26, CCL5, CD164, CD180, CD1D, CD36, CD52, CD63, CD68, CD82, CD86,
CEBPB, CHCHD2, CHST15, CKB, CLIC1, CLIP4, CRABP2, CREG1, CSTB, CTSA, CTSB, CTSD, CTSL, CTSLP8, CTSS, CTSZ, CYB5A, CYBA, CYP27A1, DBI, DCSTAMP, DENND2D, DENND4C, DHRS3, DRAM2,
DTX4, ECH1, EEF1B2, EIF4A1, ELOVL5, ERI1, F13A1, FABP4, FABP5, FADS1, FAIM, FAR2, FCER2, FCGR2B, FCGR2C, FCGRT, FCRLB, FERMT3, FGR, FHL1, FIG4, FN1, FOS, FTH1P5, FTL,
GALNT12, GLB1, GLUL, GNS, GPNMB, GRN, GSTO1, GUSB, H3P6, HADHA, HADHB, HEXB, HLA-B, HLA-C, HLA-G, HMOX1, HPCAL1, HSD11B1, HSD17B4, HSPA1A, HSPA1B, HSPA5, IDH1, IFI30, IFNGR1,
IGHE, IL17RB, IL1RN, IL7R, IRF8, ITGAE, ITGB2, ITM2B, JTB, KLF4, LAIR1, LAMP1, LAMP2, LAPTM4A, LAPTM5, LBR, LGALS3, LILRB1, LIMA1, LPL, LPXN, LTA4H, LY6E, MAFB, MAFF,
MAN1A1, MCEMP1, MFHAS1, MGAT1, MGLL, MGST3, MRC1, MRPL33, MS4A4A, MS4A6A, MS4A7, MSN, MT-ND4, MT2A, MUCL1, MXI1, MYD88, NCEH1, NDUFS5, NEU1, NOP10, NPC2, NR1H3, OAS1, OAZ1,
OPN3, PAM, PDIA6, PFDN5, PLBD1, PLD3, PLIN2, PLPP3, PLTP, PNPLA6, PPP1CC, PRAM1, PRNP, PTGS1, PTMA, PTPN6, RAB1A, RAB20, RAB42, RAB5IF, RBMS1, RDH11, RNASEK, RNASET2, RPIA,
RPL18AP3, RPL21, RPL23, RPL30, RPL39, RPL41, RPLP0, RPLP0P6, RPN2, RPS19, RPS20, RPS29, RPS3A, RPS9, RTN4, S100A11, S100A8, S100A9, SAMHD1, SCARB2, SCD, SDC2, SDCBP, SEC11A, SEL1L,
SEMA3G, SLAMF9, SLC26A11, SLC31A2, SLC7A7, SMCO4, SNAI3, SORT1, SPOCD1, SPP1, SRGN, SSR2, STOM, TALDO1, TBXAS1, TCIRG1, TDRD9, TFRC, TGFB1, TGM2, THEMIS2, TIMP1, TLR4, TM9SF2, TMA7,
TMBIM1, TMEM59, TMEM91, TMSB4X, TNFRSF21, TREM2, TSC22D1, TTC39B, TUBA1A, TYROBP, UBB, UCP2, UPP1, YWHAQ, ZCCHC2

Down-regulated or lower (335):
MTHFD1, CAPN2, NDUFS2, GSN, HCAR3, HLA-DRB3, VCL, TSPAN33, PFN1, CCNG2, NAAA, NDUFA13, LOC100133583, RAB33A, FPR3, CALM1, FOXQ1, CLIC2, AP2S1, GLRX, IGFLR1, PLEKHO1, GOLGA8A, SUB1, ITGAM,
MAOA, HLA-DQB1, CACYBP, NIBAN2, HOMER2, SH3BGRL3, CCNH, HLA-DMB, CLEC4A, EIF3D, RNASE6, TUBA4A, ISCU, NPR1, RAB13, RPS26, TMEM123, PKIB, ALOX5AP, NME1-NME2, GPD1L, CST3, DNMT1, SOD1, CCR5,
RPL8, FLOT2, PFKP, ECHS1, BIRC3, NET1, STUB1, DOCK10, SLC38A2, EIF4H, RPL34, MYL12A, CCT3, RASSF2, HPS5, GPAT3, GPI, ACSL3, COX7C, ERH, IER3, ENO1, LGALS1, HLA-DQA1, LY75,
PTPRO, GASK1B, SEC61B, UQCRQ, GOLGA8B, UBL3, BZW2, VDAC2, PKM, DPYSL2, SLC39A10, NDUFA12, NMD3, IL1R2, COX5B, ID2, ATG9A, ALCAM, YWHAZ, AGPAT1, ARL6IP5, HSPA8, PGAM1, EVI2A, RGS19,
YWHAG, RBPJ, CFL1, COTL1, GPR183, UQCRH, HSPB1, ARPC5, CBR3, SYNGR2, ATP6AP1, RFTN1, PCBP1, ACTN4, TUBB6, CS, SET, RNASE1, TGFBI, MT-ND3, RBX1, HNRNPA1, FSCN1, COX7B, ACTBP9,
GSTT1, ICAM3, SELPLG, CCL3, UQCRC1, MAN1C1, COXFA4L3, CISH, HCK, MMP9, CDK2AP1, UQCRB, CAPNS1, ARPC2, PRPS1, DDB1, KTN1, HMGN3, CCL17, PYCARD, HLA-DRB5, ALOX15, BATF3, SLC20A1, GHITM,
ANXA2P2, SAMSN1, SLC2A3, SYTL1, HLA-DPA1, LMO2, RNH1, FBXO6, SLAMF8, ZNF217, CCR1, NARS1, NIBAN1, PPT1, BASP1, NDRG2, TRIM28, CCL18, BLTP2, HMGN1, CLSTN1, GPX1, ANXA6, MT-CO3, ANP32B,
HSP90AB1, SQOR, RPL5, PSAP, TXN, OLA1, CD81, CDKN1A, HLA-DRB1, BLNK, DCANP1, TSPO, SERTAD1, ARRB2, MARCKSL1, ARHGAP18, TNFSF13B, LAMP3, SLC27A3, WFDC21P, SUCNR1, CTSH, CAP1, UBC, AHR,
S100A4, ADAM12, IFNGR2, GYG1, LOC100510495, CCNI, DHRS2, IGSF6, HSP90AA1, NFKBIA, NCF2, HLA-DRA, SMAP2, MYO18A, ACTN1, COX6C, FGL2, SLC7A11, YPEL5, MAN2B1, GPX3, MMP12, TUBB, UQCRFS1, NDUFV2,
FHOD1, C1orf54, PLA2G7, GDI2, TPI1, CD1C, CKLF, TMEM45B, HLX, IL2RG, GOLGA8H, CCR7, CSF2RB, TACSTD2, IFI16, CBX6, TRIB1, SUSD6, RAB7A, DCTPP1, CREBL2, COX8A, ROGDI, CLIC4, ATP5F1E,
CIAO2A, FNIP2, NAGPA, CD1E, EEF2, PSTPIP2, MIF, PPP1R18, ASAP1, SRXN1, NAGA, MT-ND2, GNAI2, CRIP1, LSP1, CD274, QPCT, CD1A, BCL6, MALAT1, EMP3, CD59, TUBB4B, ADAMTSL4, STARD7,
CMTM6, BLOC1S6, NDUFS6, JAML, FLNA, NDUFA1, GPR137B, ATP5MK, LDHA, SLC25A3, CSK, CCL4, QPRT, CLEC7A, LYZ, SLC25A5, PEA15, FCER1A, SRSF9, TAX1BP3, PKD1P1, VOPP1, CYP1B1, FURIN, SGK1,
DHCR24, CD74, AHRR, CSDE1, TMSB10, RHOG, RAB31, CYTIP, DEK, PON2, TNFAIP8, CEBPA, FZD2, RPL36A, IL1R1, GABARAPL2, CLEC10A, RAP1B, ATP5F1B, PLEK, SLC25A6, PIM3, ATP5F1A, LIMS1, NPM1,
CALM2, H2BC12, HACD2, IL10RA, HIF1A, PTGER4, CD1B, CD83, CSF1R, PNRC1
